Organism: Homo sapiens
Source: Harmonizome dataset NIBR DRUG-seq U2OS MoA Box Gene Expression Profiles
Set type: drug perturbation
Association: gene-drug perturbation associations by differential expression of gene following drug perturbation
Measurement: gene expression by RNA-seq

Increased expression (4):
- RHOG (ras homolog family member G)
- LBHD1 (LBH domain containing 1)
- MYH6 (myosin heavy chain 6)
- SNRPG (small nuclear ribonucleoprotein polypeptide G)

Decreased expression (12):
SAC3D1 RPS17 EIF2D ADAM9 XTBD1 PSEN2 ADAMTS6 SLC1A4 GPR107 HEXIM2 GLI2 PIGC

Set: BB-86-BE19_0.01uM
Dose=0.01uM, (2s)-1-{[5-(3-Methyl-1h-Indazol-5-Yl)pyridin-3-Yl]oxy}-3-Phenylpropan-2-Amine, Inhibitors of Signal Transduction Pathways;PKB alpha/Akt1 Inhibitors;cAMP-Dependent Protein Kinase (PKA) Inhibitors targeting PRKACA, PRKACB, PRKACG (Novartis, 11314340)
Link: https://pubchem.ncbi.nlm.nih.gov/compound/11314340
